Organism: Homo sapiens
Source: Harmonizome dataset LINCS L1000 CMAP Signatures of Differentially Expressed Genes for Small Molecules
Set type: small molecule perturbation
Association: gene-small molecule associations by differential expression of gene following small molecule perturbation
Measurement: gene expression by L1000 assay

Increased expression (200):
1060P11.3 ABCB1 ABL1 ACKR3 ADAMTS5 ADH1B AKR1C2 AKR1C3 ALDH2 ANGPTL2 ANKRD10 APPBP2 ARHGEF2 ARMCX1 ASNS ASPN ATF4 BBX BCL6 BMP2 BRD4 C21orf91 CBLB CCN3 CCNB1IP1
CD36 CDKN2A CEBPD CEBPG CELF2 CFB CHAC1 CHERP CHORDC1 CLEC3B CLIC5 COQ8A CPE CRTC3 CSGALNACT2 CTH CXCL9 CYBRD1 CYLD DDIT3 DDIT4 DDX52 DNAJB1 DNAJB9 DNAJC6
DUSP7 ELF1 ELF4 EXOSC4 FAM131A FAM30A FAM53C FASTKD5 FHL1 FLRT2 FLT3 FNTA FOLR1 FOSB FOXJ3 FOXO1 GAB2 GADD45B GAL GAS1 GCLC GLS GNAI1 GOLGA8H GPM6B
GPR183 GPX3 GPX7 GUCY1B1 H1-2 H2BC5 HBEGF HECA HERPUD1 HHEX HSD17B11 HSPA1A HSPH1 ICAM2 IFNGR1 IFRD1 IGKC IGKV1-5 IGKV4-1 IGLJ3 IL6R IST1 ITGA7 JUND KDSR
KHDC4 KLF9 KLHL24 KRT19 LARP6 LDLR LEPR LIN37 LRRFIP1 MAFB MAX MBNL2 MEF2C MFAP5 MICB MN1 MT1E MT1F MT1M MXRA5 NFKBIB NISCH NOTCH3 NR4A2 NTRK2
NUP98 OLFML2A PCK1 PELI2 PHF20 PHGDH PIEZO2 PJA1 PLSCR4 PMAIP1 PPP1R15A PPP1R3C PRKAR2B PRNP PROS1 PRSS23 PTGIS PTP4A2 QKI RAB33B RARRES2 RBM22 RBM39 RELA RGS5
RNMT RSL1D1 RYBP SAR1A SCAND1 SELENOP SEPTIN6 SERPINB9 SIRT1 SLC1A4 SLC30A1 SLC38A2 SLC39A14 SLC7A1 SLC7A6 SMAD7 SNX6 SORBS1 SPATA2L SPINK2 SPRY1 SSPN SST STC2 STK38L
SYBU TCF4 TES TFF1 TFPI2 THBS2 TICAM1 TNFAIP8 TNFRSF11B TNS1 TOB1 TRAM1 TSC22D3 TSPAN7 TUFT1 UFM1 USP36 WDR47 WIPF2 XBP1 YY1 ZBTB35 ZEB2 ZFP36L2 ZNF410

Decreased expression (175):
ACOT13, ACTG2, AIDA, ALDH7A1, ALOX15B, ALOX5, AMDHD2, AMIGO2, AP2B1, AQP3, ARPC1B, ATF5, ATP2C1, AURKA, B9D1, BAG2, BNIP3, CALML3, CALR, CANX, CBX1, CCN2, CCNF, CD24, CDH3,
CEP70, CETN3, CHST2, CIRBP, CIT, CKAP4, CLDN3, COL1A2, COL6A3, COMT, COTL1, CTSB, CYB5R2, DBI, DCTD, DKK3, DLD, DLGAP5, DLK1, DMAC2L, DMXL2, DZIP3, EIF5A, ELF3, ELF5,
ENC1, ENO1, ENSA, ETV1, FABP7, FAH, FGF13, FGFR3, FH, FOCAD, GABRP, GALE, GALNT11, GDE1, GTF2A2, GYG1, HAS2, HMMR, IARS2, IDH2, IFI44, IFI44L, IGFBP3, IGSF3, INTS3,
ITGA6, KCNMA1, KIF20A, KPNB1, KRT15, KRT5, LAPTM4B, LIG1, LMO3, LOXL2, LPXN, LTBP1, LTF, MAL, MAP3K5, MAPKAPK3, MCFD2, MLLT11, MLPH, MMP1, MMP12, MTCH2, MTSS1, MYCL, NEBL,
NIPSNAP1, NIT2, NRP1, NT5E, ODC1, PARP1, PBK, PCCB, PCM1, PDIA4, PDIA6, PDXK, PFKP, PFN2, PGD, PHLDA1, PIK3R1, PIN1, PKM, PLCB4, PLK1, PLPP2, PPIE, PRAME, PSMD4,
RAB4A, RAC2, RAP1GAP, RBM3, RGS10, RGS2, RIN2, RMDN1, RRM2, S100A2, S100A8, S100A9, SCCPDH, SDC1, SKIC8, SLC25A13, SMAGP, SMYD2, SORD, SORL1, SPA17, SPARC, STAMBP, STAT1, STC1,
SYNM, SYT1, TACSTD2, TBC1D5, TCN1, TFAP2C, TFDP1, TGFBI, THYN1, TMEM158, TMSB15A, TNC, TOP2A, TOX3, TPSAB1, TRIM14, TRIOBP, TRMT5, TUSC3, TYMS, UQCRC2, USP18, USP7, WNT5A, ZNF185

Gene set: BRD-K88573743_A443654_PC3_24_h_1.11_um
